Organism: Homo sapiens
Source: Harmonizome dataset Carcinogenome Chemical Perturbation Carcinogenicity Signatures
Set type: small molecule perturbation
Association: gene-small molecule perturbation associations by differential expression of gene following small molecule perturbation
Measurement: gene expression by L1000 assay

Increased expression (9):
KCTD5, LRP10, SGCB, TIMM17B, HSD17B11, ASCC2, ZNF451, HMOX1, EIF4EBP1

Decreased expression (10):
KRT14, RALGDS, TUBA4A, BASP1, CANT1, PPP2R5E, CIAPIN1, HIF1A, REXO2, DNAJC15

Gene list: CRCGN017_MCF10A.TP53.M_24H:M16
benzo[c]phenanthrene 102.22 um perturbation at 24 h in MCF10A.TP53.M (Carcinogenome)
